LJP006 A549 24H-NVP-TAE684-10
Homo sapiens, Enrichr library LINCS L1000 Chem Pert

Set type: genes differentially expressed after treatment with a drug or compound
Resource: https://clue.io/

Up-regulated or higher (153):
ABCC3, ACKR3, ADAMTS1, ADAMTS5, AKAP1, AKR1C1, AKR1C2, AKR1C3, ALDOC, AREG, ARMCX1, ATP2B1, ATP9A, BBX, BIRC3, BNIP3L, BTG1, BTG2, CALCOCO1, CAMLG, CBR3, CCNG1, CCNG2, CD9, CDH17,
CDIPT, CDKN1B, CEACAM5, CES1, CFTR, CSNK2A2, CST3, CXADR, CXCL5, CYP1B1, CYP51A1, DDX3Y, EIF2S3, ELF1, ETHE1, FABP4, FAM50A, FDFT1, FOXO4, FZD5, GABARAPL1, GARRE1, GAS1, GLUL, GPNMB,
GPX4, GSN, GSPT2, H2AC25, H2AC6, H2BC12, HBP1, HECA, HLA-DMA, HMGCR, HPGD, HTATIP2, IDS, IGBP1, IGF1R, INSIG1, IRS2, ITGA7, JUND, KLF4, KLF9, KLHL24, KRT8, LAMA3, LDLR,
LETMD1, LSS, LXN, MAFF, MAOA, MAP3K8, MINDY1, MKRN1, MMP7, MSMO1, MTMR11, MUC13, MXI1, MYO6, NAV2, NEAT1, NEBL, NFKBIB, NONO, NPC2, NPIPA1, NR4A2, NSDHL, OPTN, P4HTM,
PBXIP1, PCBP2, PDGFC, PDK4, PER1, PIK3IP1, PILRB, PINK1, PLCB4, PNRC1, POF1B, POLR1D, PRSS21, PRUNE2, R3HDM4, RABAC1, RAP1GAP, RELB, RPL31, RSRP1, SC5D, SCAMP1, SCD, SCPEP1, SDCBP,
SH3BGRL, SI, SIDT2, SLC12A2, SLC1A1, SLC6A8, SOD2, SQLE, STAT6, STXBP2, TFF1, TGFBR3, TIPARP, TM4SF20, TMC5, TNIP1, TNPO1, TUT7, USH1C, VAT1, VPS13C, WDR13, WDR45, WDTC1, YPEL5,
ZFP36L2, ZNF91, ZSWIM8

Down-regulated or lower (142):
ACOT7, ADAM19, AEBP1, AGT, ALG8, ARHGDIB, ARL4C, ASF1B, ATAD2, AURKA, AURKB, BGN, BIRC5, BRCA1, C5, C7, CADM1, CCNA2, CCND1, CCND3, CCNF, CD24, CDC25A, CDC6, CDCA3,
CDCA4, CDH2, CDK1, CDKN3, CENPU, CEP15, CEP55, CFH, CIT, COL13A1, COL1A2, COL3A1, COTL1, CP, CYB5A, CYTL1, DHFR, DHRS2, DKK1, DKK3, DTL, EIF4EBP1, ENC1, EXO1, FABP5,
FGFR3, FGL2, FOSL1, FRZB, FSCN1, GABBR2, GALE, GINS1, GINS2, HES1, HJURP, ID2, IDH2, ITGA4, ITGB3BP, KAZN, KIF14, KIF18B, LAMP5, LAP3, LMNB2, LRRC17, LYPD1, MALL, MARCKSL1,
MCM10, MCM2, MCM3, MCM4, MIS18A, MKI67, MYBL2, MYCBP, MYLK, NAV3, NCAPG, NPM3, NT5DC2, OIP5, PDGFRA, PDIA4, PEG10, PHGDH, PHLDA1, PIMREG, PITX1, POLE2, PRKAR2B, PTGDS, PTN,
PYCR1, RAD51, RAPGEF5, RBP1, RFC2, RFC3, RFC5, RGS1, RGS2, RPA3, RRM2, RUVBL1, S100A2, S100A8, S100A9, SDC1, SERPINE1, SHCBP1, SKP2, SLC20A1, SNAP25, SNRNP25, SPARCL1, SPATS2L, SPC25,
SPDL1, SRGN, SRSF2, SRSF3, SRSF7, ST3GAL5, TCF21, TCL1A, TDO2, THBS1, TK1, TRIP13, VSNL1, WT1, WWTR1, XIST, ZWINT
